Experiment: KLF13 KO MOUSE GSE25502 CREEDSID GENE 1821 UP
Species: Mus musculus (genes given as human orthologs)
Database: ChEA3 benchmark signatures
Content: genes that go up after a single transcription factor is knocked out, knocked down or overexpressed (GEO study)

Genes (290):
ABCD2, ABHD14B, ABI3BP, ACADS, ADCK1, ADGRA3, ADGRG1, ADGRG3, ADGRG7, ADGRL4, ADH1A, ADSS1, AGL, AKT3, ALDH6A1, ALOX5AP, ALPL, ANGPT1, ANXA1, ANXA2, ANXA3, APOE, AR, ARHGAP18, ARL11,
ARL2BP, ARMCX6, AS3MT, ATAT1, ATP1A1, ATP9A, ATRN, BASP1, BCAT2, BHLHE40, BPIFC, BTBD3, BTBD9, CCL5, CD200, CD244, CD34, CD7, CD74, CD79B, CD9, CD93, CEL, CERS6, CISH,
CLEC12A, CLEC5A, CMTM3, CORO2B, CPA1, CPB1, CPNE4, CPQ, CPT1A, CRELD2, CRLF2, CSF1R, CSF2RA, CST3, CTRB1, CTRL, CTSG, CUL7, CXCR4, CYBB, DACH1, DAPL1, DBP, DCLK2, DDIT4,
DDIT4L, DERL3, DHDH, DHRS3, DIPK1B, ECM1, EEIG2, ELANE, EMP3, EPHB6, EPHX1, EPX, ERG, ERGIC1, F13A1, FAM170B, FAM234A, FAM43A, FBXL19, FCER1G, FCGRT, FGL2, FLT3, FZD6, GABRR2,
GATM, GCNT2, GFI1, GGT1, GGT5, GNAQ, GPR137B, GPR68, GPR83, GPRASP2, GRHPR, GRIA3, GRN, GSTM1, GTF2IRD1, GUCY1A1, GUCY1B1, HDC, HIPK2, HP, HPCAL1, HSPA1B, ID2, IFI44, IFI44L,
IFNA5, IFNGR2, IGFBP4, IGHG3, IGHM, IGKC, IGKJ1, IGSF6, IKZF2, IL17RB, IL23R, IL5RA, IRF8, ISLR, ITGA1, ITGA2, ITGA2B, ITGA4, ITGAE, ITGAX, ITGB3, JCHAIN, KIT, LBP, LDAF1,
LGALS1, LHFPL3, LRRC75B, LRRK1, LY6D, LY86, LYSMD2, MAN1C1, MAPKAPK3, MARCKS, MC5R, MDFIC, MEF2C, MEIS1, MET, MIR223, MIR375, MMD, MMP25, MPEG1, MPO, MRTO4, MS4A3, MTCH1, MTMR10,
MTSS1, MUC13, MVB12B, MYCN, MYO1E, MZB1, NAB2, NAPSA, NAXE, NCF1, NDRG1, NF1, NFAM1, NMUR1, NNT, NPTX2, NR4A1, NRP1, NT5E, NUCB1, NYNRIN, PAFAH1B3, PAK1, PBX1, PDCD1,
PF4, PIK3C2B, PLAC8, PLAUR, PLCB4, PLCE1, PLCG2, PLEKHO1, PLET1, PLPPR3, PLXNA3, PLXNB2, PON3, POP4, PPBP, PPIC, PRG2, PRMT2, PRR5L, PRSS3P1, PRTN3, PTGFRN, PYGL, QPCT, RAB11FIP1,
RAB31, RAB44, RAMP3, RARG, RASL11B, RASSF4, RGS18, RNASE6, RNF11, RNF144A, RNF144B, RORA, RORC, S100A1, SDC4, SEPTIN11, SH2B2, SH2D5, SIRPA, SLC18A2, SLC22A3, SLC25A24, SLC35D3, SLC36A4, SLC7A8,
SNORD35B, SNRPN, SPI1, SPNS3, ST8SIA6, SUSD4, SYMPK, TANC2, TCEAL1, TCN2, TDRD7, TEK, TENT5C, THEMIS2, TIFAB, TIMP2, TMEM176A, TMEM176B, TMEM98, TMOD1, TRGV2, TSC22D3, TSPAN2, TTC3, TUBA8,
TXNDC5, TYRO3, TYROBP, UNC93B1, USP28, VAT1, VAV3, VIM, WDFY2, WDFY4, WLS, XDH, YPEL2, ZBED5, ZDHHC23
